Set: lung squamous cell carcinoma DOID-3907 human GSE51852 sample 734
Species: Homo sapiens
Database: Enrichr library Disease Perturbations from GEO
Study: GSE51852
Set type: genes differentially expressed in disease samples or models against controls
Resource: http://www.ncbi.nlm.nih.gov/geo/

Up-regulated or higher (347):
SKA3, COL3A1, KRT6C, ADAM28, MMP3, RAD54L, TNFRSF17, CLCA4, RHOV, SERPINB5, SPRR1B, PITX2, LYPD6B, TMPRSS11D, NTS, KRT13, KRT16P3, CENPE, VSNL1, CXCL6, TMPRSS4, COL7A1, LOC101928837, EPN3, CERS3,
PSAT1, SERPINB7, GNGT1, IGHV5-78, ATAD5, LINC01116, LINC01133, BUB1, KRT33A, CLECL1, KIF14, PTHLH, HMGB3P1, SYCE3, CTLA4, FETUB, CDC45, H1-3, CDCA8, ITGB3BP, WDR72, RASSF6, SPP1, KRT6B, SPRR2D,
E2F8, TLR10, RRM2, REG1A, TMPRSS11A, AUNIP, LINC02901, SNX31, CTSV, SAA1, H4C13, PDK1, BTLA, EAF2, BFSP2, H4C11, ADH7, TNFRSF13B, HSPA4L, OIP5, DSC2, HORMAD1, AK4, SOX2-OT, GJB6,
LINC00926, KRT16P2, H4C15, MMP13, CCNE2, MAGEA1, ERCC6L, RPL9, MELK, MMP11, ZNF80, SPINK2, CAPNS2, FCRL2, FANCB, CDK1, LINC00958, ZNF750, SHOX2, WFDC5, GINS1, SOX2, PITX1, RHBDL2, TPRXL,
CENPU, H4C3, COL17A1, UBE2T, RDM1, TNFRSF13C, H4C12, DEFB4A, MIAT, SPAG4, GJB2, RAD51, NUSAP1, AIM2, NCAPG, ERO1A, DNA2, KRT17, CEP55, CLCA3P, HMMR, BNC1, ANKRD18B, IGFL2, AKR1B10,
LRP8, PKP1, KIAA1549L, RPS3A, BCL2L10, KIF23, CSTA, MND1, NUF2, FCRLA, CENPA, PAX9, DEPDC1B, ALPK2, POF1B, KREMEN2, TRIM29, LOC440934, PBK, MRPL13, SACK1F, H3C4, GJB5, RPS7P5, H4C9,
DAPL1, NMU, H4C4, STAR, CENPK, SERPINB3, DQX1, S100A2, BLK, ASPM, LINC00525, GCLC, PLEKHN1, RMI2, CDKN3, RPS7, SPTSSB, CDCA5, S100P, KRT5, KCNH8, SMR3A, FAM111B, HMGA2, UPK1B,
LTF, H2AC8, CABYR, TTK, NMRAL2P, MYF6, LOC100506100, MMP12, SLAMF6, CENPF, SAA4, BLM, CDC6, TYMS, MS4A1, PERP, DPEP1, UBD, GPX2, NLRP7, H3C14, KIF18A, PTPRZ1, CHEK1, ATP2B2-IT2,
CXCR5, B3GNT3, SPC25, IGHA1, GPR87, FOXL2, CLMB, GIMAP5, CLDN10, PMCH, FABP7, KIF20B, CDH3, NEK2, COX7B2, KRT34, BCL11A, VTCN1, SACK1C, RAPGEFL1, SERPINB13, LY6D, PNOC, KTN1-AS1, KRT6A,
H4C8, C5orf34, BIRC5, GRHL2, RFC4, GRHL3, CLDN1, SNRPG, CCDC38, CD38, PIM2, TCAM1P, DSG3, H4C6, CDKN2A, UGT1A6, CLSPN, LINC01480, H1-5, ADAMDEC1, MCM10, TBC1D27P, POLQ, CYP24A1, TXNDC17,
CTHRC1, KIF15, TEDC2, SLC2A1, TDO2, KLK8, ESCO2, IL22RA2, LGALS7B, ABCA12, ANLN, JSRP1, TPRG1, GREM1, LHX2, FKBP11, LEMD1, DEPDC1, CXCL13, H4C2, TNS4, TP63, POU2AF1, ABCA13, HELLS,
FAM30A, KRT14, ANKRD22, GIMAP4, SLC47A2, CASC9, CENPW, IL36G, BUB1B, ZWINT, CHP2, FANCI, IGSF9, ABCC5, LOC399815, TMEM40, SERPINB4, THBS2, DSC3, DLGAP5, COX7B, KRT15, TYMSOS, PCDH19, PTS,
H1-1, CKS2, TIMM8B, TFAP2A, FCRL5, CHAC2, E2F7, KRT16, MMP7, ATAD2, SACK1B, RUMY4, LY96, LGALS7, CD3G, NDC80, UNC5B-AS1, RAD51AP1, MMP10, SLC6A10P, CD19, FGFBP1, RGS20, COL10A1, CDCA7,
AKR1C1, LINC00467, CLCA2, S100A7, MKI67, LOC100130744, BIK, SPRR3, MAD2L1, SPRR2C, FOXE1, KIF11, TICRR, TNFSF11, FCRL4, COL11A1, RPL35A, C12orf56, CNR2, LYLDT1, PMAIP1, PFDN4

Down-regulated or lower (253):
ACTN2, ADGRB3, ADRA1B, ADRB1, AGRP, AGTR2, ALKAL2, ALPL, AMHR2, ANGPTL5, ANGPTL7, ANKRD1, ANXA6, AOC2, AOX1, APOBEC2, APOH, ARC, ARG1, ARHGAP29, ARHGEF25, ARRB1, ART4, ATOH8, ATP1A2,
AVPR2, BCHE, BTD, BTNL9, C1QTNF7, CA3, CA4, CAPN9, CAV1, CAV3, CAVIN2, CCBE1, CCDC178, CCDC68, CCK, CCM2L, CCN5, CD36, CD5L, CDH16, CDHR3, CDKN1C, CDO1, CEACAM8, CELA2A,
CES1, CHIAP2, CIMAP1C, CLC, CLDN18, CLIC5, CLMP, CLSTN2, CMTM2, CNTFR, CNTN6, CPB2, CSF3, CSRNP1, CX3CR1, CXCR2P1, CYP27A1, CYP3A4, CYP3A7, CYTL1, DACH1, DEFA4, DENND2A, DLL4, DNASE2B,
DOK6, DRC7, ECEL1P2, EFCC1, ELMOD1, EMP2, ENTREP1, ENTREP2, EPAS1, ESYT3, EYA4, FABP4, FAHD2CP, FAM167A, FAXDC2, FENDRR, FFAR4, FGF14, FGF9, FHL1, FPR2, FREM3, GALNT16, GATA2, GATA5,
GDF10, GJA5, GPA33, GPD1, GPER1, GPM6A, GPRIN2, GPX3, GRIA1, H19, HBG1, HBM, HBQ1, HHIP, HLX, HMGCLL1, HMGCS2, HOXA4, HPGD, HRCT1, HSPB3, HSPB7, HSPB8, HTR3C, HYAL1,
IFNAR2, IGSF10, IGSF21, IL13, IL33R, IL6, INMT, ITLN2, JAM2, KANK2, KCNB1, KCNK3, KIAA0408, KL, KLB, KLHL41, KRT222, L1TD1, LIFR, LIMCH1, LINC00472, LINC00968, LOC100128164, LOC100506699, LOC100506725,
MAMDC2, MAOB, MAP3K19, MAPK4, MARCHF4, MED18, MICOS10P1, MME, MMRN1, MS4A15, MS4A8, MSLN, MT1M, MYH2, MYL2, MYOC, MYOZ1, MYRIP, MYZAP, NCALD, NOSTRIN, NPR1, NPY1R, NR0B2, NUTM2A,
OTC, PAQR5, PCOLCE2, PDE2A, PDK4, PF4, PGM5, PGM5-AS1, PHACTR3, PLA1A, PLCXD3, PNMT, PPARG, PPBP, PPP1R15A, PPP1R17, PPP1R3C, PRL, PROK2, PTGDR2, PVR, RAMP2, RASD1, RGS2, RNF182,
RSPO2, RUNDC3B, SCN4B, SCN7A, SEC14L4, SEMA3E, SEMA3G, SERTM1, SGCG, SH3GL2, SHISA3, SLC17A5, SLC24A4, SLC26A9, SLC35G5, SLC6A4, SLN, SMAD6, SMTNL2, SNTG2, SOSTDC1, SPAG6, SRPX, SSTR1, STAC,
SYNPO2L, SYT4, TAMALIN, TAX1BP3, TBC1D25, TBX4, TEK, TEKT1, TEP1, TGFBR3, THBD, TM4SF18, TMED6, TMEM100, TMOD1, TRIM63, TSPAN7, TTR, TYRP1, UNC45B, VEGFD, VIPR1, WIF1, WSCD1, XIST,
ZBTB16, ZNF423, ZNF503-AS1
